GSE95685 2 V 5 TCPOBOP MOUSE
Mus musculus, Enrichr library RummaGEO DrugPerturbations 2025

Study: GSE95685
Set type: genes differentially expressed after treatment with a drug or compound
Resource: https://rummageo.com/

Up-regulated or higher (236):
Rfesd, Stag2, Tmem243, Aim2, Rnf138, Fam133b, Ryr2, Gucy1a2, Gpr26, Shroom1, Tsku, Sar1b, Anks4b, Sumo1, Ntan1, Suz12, Esf1, Pln, Pde4b, Pkib, Acer3, Cyb5a, Pdia3, Katna1, Epsti1,
Pak2, F10, Them4, Usp14, Ccdc30, Pals2, Serpinb13, Haus8, Tulp1, Mrpl48, Faim2, Atg3, Iqcb1, Adcy8, Arl3, Mocs2, Il1rl1, Dlx6, Usp40, Ammecr1l, Pdp2, Nrip1, Alox8, Bzw2, F13b,
Rock1, Ppp2r3a, Vrk1, Nudcd1, Ahr, Gng4, Mtch2, Padi2, Top1, Hibch, Mpc1l, Mei4, Cwf19l2, Pygl, Actr10, Dpysl2, Elf1, Clcn3, Hdac1, St7l, Cndp1, Rep15, Mrps22, Mttp, Abcd3,
Tmed7, Nudt5, Rbms3, Dnaja2, Mat2a, Taf1d, Cgref1, Vdac3, Nmt2, Chordc1, Pard3, Actr6, Or52d1, Eif3j1, Fgd4, Chac2, Cd34, Lrrtm2, Abi2, Mdfic, Acad9, Wapl, Nanos1, Mad1l1, Bik,
Plk2, Insyn2a, Cyp4x1, Nxnl2, Trat1, Or10c1, Upp2, Phf6, Ddt, Thsd4, A1cf, Glmn, Mfsd11, Echs1, Prdm11, Pou5f2, Zfand5, Abraxas1, Ncbp2, Rapgef4, Rmdn1, Riok2, Tia1, Capza2, Smc6,
Tmx1, Odf2l, Taf3, Grk4, Rb1cc1, Rhbdd2, Nasp, LOC124904660, Pde3b, Aatf, Ccdc184, Ubl3, Chm, Dph5, Phkg1, Il23a, Timm21, Ccdc82, Gpcpd1, Eloc, Ferry3, Psmc2, Abcc2, Top2b, Tars3,
Zfp768, Dtx4, Kl, Rpa3, Ca5b, Hacd1, Pgrmc1, Tspan12, Prdx1, Mterf3, Ormdl3, Phf14, Maip1, SLCO6A1, Matr3, Trip4, Uchl5, Zbtb8os, Slc6a18, Dzank1, Psma1, Psmc6, Paip1, Ppid, Triml1,
Ptgr3, Gmfb, Syap1, SLCO1B3, Runx1t1, Cdk17, ZNF644, Ginm1, Mrpl27, Trim23, Psma6, Tmx3, Pi4k2b, Afg2a, Pla2g12a, Dnaja1, B3galt2, Ces5a, Mrnip, Memo1, Rps18, Fam107b, Ypel5, METTL2A, Rbm41,
Samtor, Zfp488, Armc8, Eny2, Lyrm4, Polr1d, Lactb, Tmf1, Slc13a1, Abhd18, Ubtfl1, Npffr1, Mthfs, Smim40, Cdc42, Por, Abra, Tsen15, Nr6a1, Esco1, Fkbp3, Rabgap1, Stx8, Zup1, Psmg2,
Jakmip2, Psmd12, Glrb, Cdkal1, Tmem200a, Itfg1, Cox14, Ssbp2, Traf5, Zeb2, Stim2

Down-regulated or lower (558):
Fgfr3, Tgfbrap1, Plppr3, Capn1, Tom1, Capns1, Stard10, Zbtb22, Iqsec2, Zhx2, Flii, Ihh, 2510039O18Rik, Bag6, Trdmt1, Rbfox2, Golgb1, Ssbp4, Ankrd52, Poll, Txlna, Pcnx3, Arid1b, Slc25a39, Wdfy3,
Zfp629, Mtrfr, Cebpa, Slc27a1, Abca7, Sf1, Tbc1d2b, Sympk, Gnas, Col5a1, Srms, Adcyap1, Hsd3b7, Myorg, Angptl6, Rnf19b, Plxnb2, Dda1, Pex26, Ppp6r1, Rusc2, Mark2, Cic, Plppr2, Il18rap,
Srcap, Mrpl53, Insl3, Smyd5, Pik3r2, Tsc2, Abcc6, Grik5, Ido1, Epn1, Nr1h2, Ttll6, Atg9a, Zdhhc8, Nlrx1, Cttn, Idua, Thap7, Plekhf1, Cideb, Map7, Itga2b, Hnrnpul1, Spen, Mink1,
Rnf39, Acd, Mllt6, Atxn2l, Tenm1, Wfs1, Zbtb48, Tcf3, Pcbp4, Arhgdia, Erf, Wdr90, Arap1, Nudt22, Gjb1, Creb3l2, Rexo1, Babam1, Ift140, Ankrd13b, Ltbp4, Ap1b1, Foxk1, Fam222a, Plxna1,
Clasrp, Hmga1, Wdtc1, Aspg, Ino80d, Gga1, Pofut2, Chdh, Sgcg, Pink1, Dock5, Atp13a2, Atn1, Setd1b, Trrap, Aifm3, Cimap1b, Ccm2l, Zfp142, Efnb1, Plekhg6, Slc35a4, Tspan14, Tbc1d13, Polr2a,
Cd81, ZNF646, Fgfr4, Sec14l1, Kdm4b, Apeh, Cfp, Alg1, Chpf2, Bcl7a, Ptk2b, Krt18, Zer1, Zfp865, Cc2d1a, Hectd4, Scamp2, Arhgef10l, Dot1l, Zfp523, Rgp1, Trim47, Efhd2, Notch1, Dvl1,
Szt2, Arf6, Adrm1, Card10, Mafk, Upf1, Map2k2, Rnf126, Rimbp2, Cnot3, Pkd1, Cdc42bpb, Tyk2, Zfp335, Trip6, Ddx49, Lrp1, Zyx, Mib2, Rara, Egln2, Dync1h1, Slc22a23, Ngef, Fbxl19,
Mapk8ip3, Phf1, Dhx34, Garin5a, Zfp36, Megf8, Dctn1, Sgsm2, Proz, Rps15, Tmem276, Atf5, Plekhm2, Eml3, Stat5b, Kif5a, Wipi1, Nod1, Rpl18a, Cant1, Pnpla2, Actn1, Tmem61, Pcif1, Foxp4,
Znrf1, Crlf2, Sin3b, Ece1, Pigo, Srrm2, Ttyh2, Agpat1, Csnk1g2, Ddx28, Sfswap, Gpaa1, Huwe1, Hgfac, Samd4b, Gp5, Hdlbp, Tmem134, Csk, Scnn1a, Rpl18, Kmt2b, Kmt2d, Cerkl, Rps28, Piezo1,
Nagpa, Ap1m1, Phc2, Gnb2, R3hdm4, Cdc42ep1, Clpb, Dennd6b, Dennd4b, Pfkfb2, Mlf2, Zfp628, Tnrc18, Pdgfb, Stk11, Ciz1, Adgra2, Parp3, Tomm6, Wbp2, Gtpbp6, Hcfc1, Epha1, Cbx4, Slc9a1,
Adamts13, Tshb, Il21r, Btbd2, Hnrnpl, Ubr4, Rras, Plekhh3, Srf, Napa, Gigyf1, Ncln, Cc2d1b, Timm50, Irs2, Ninj1, Dab2ip, Nr1d1, Slc22a7, Mbd3, Peds1, Zfp90, Pfn1, Cd68, Prpf40b,
Bcorl1, Cox6a1, Igsf8, Sod3, Adcy6, Sh2b1, Cacna1a, Fbxl18, Apba3, FTL, Fpgs, Vti1a, Tead3, Jund, Nudt14, Sf3a2, Akt1s1, Akr7a5, Matcap2, Vars1, Crtc1, Dgkz, Capn15, Fbxl12, Axin2,
Strn4, Zcchc14, Map3k11, Plec, Sp8, Sirt6, Rnf123, Mnt, Pcdh1, Pygo2, Plaat3, Lemd2, Ubtf, Cd40, Os9, Flywch1, Acin1, Spata2l, Tubgcp2, Tle5, Ints1, Mocs1, Ltbr, Zfp592, Xylt2,
Plpp2, Reep6, Gltpd2, Hpcal4, Adamts18, Tfe3, Apoa2, Hsf1, Eeig1, Pxn, Ahdc1, Plvap, Flot1, Ranbp3, Rad23a, Mknk1, Med15, Tbc1d16, Pgcka1, Npepl1, Ttll11, Il17rc, Mef2d, Ap5z1, Rundc1,
Abhd14b, Cep170b, Helz2, Arf3, Abhd16a, Lime1, Ap2a1, Sppl2b, Timm13, Bckdha, Tet3, Ccdc157, Uckl1, Map2k7, Fam53c, Tmem259, Sez6l2, Arvcf, Lrfn4, Sbf1, Prr12, Kdm6b, Zfpm1, Nectin2, Vps52,
Zfp653, Arl6ip4, Mogs, ZNF362, Ercc2, Zfhx2, Gfi1b, Eps8l2, Wfdc2, Sap25, Tnxb, Hsd17b14, Zbtb7b, Maml1, Edf1, Map7d1, Ptpn23, Mrtfa, Asb6, Sema4a, Hdac6, Sec31a, Macf1, Apoe, Slc66a1,
Mroh1, Emc10, Pigs, Il4ra, Nhsl3, Slc25a25, Wiz, Plk5, Sik3, Prrg2, Irf2bp2, Leng8, Nubp2, Rdh5, Lama5, Tafa5, Wbp1l, Myo9b, Macrod1, Irf5, Fth1, Col4a2, Zfp771, Camta2, Prrc2b,
Ep400, Pitpnm1, Usf2, Ptms, Arhgef1, Slc12a4, Zfp219, Trex1, Myo1e, Has2, Pex6, Micall1, Trafd1, Plekhg2, Tsc22d1, Lad1, Dvl2, Vps51, Zswim4, Susd4, Kifc3, Dtx3, Lrp10, Ampd2, Ubald2,
Ralgds, Tle2, Hs6st1, Dnah17, Npr1, Nr2f6, Irf2bpl, Jup, Lnpep, Hpn, Mta1, Rnf166, Extl3, Rab11b, Slc25a23, Rhbdf2, Mark4, Zfhx4, Nup214, Cdk16, Midn, Me3, Arf5, Supt5, Nacc1,
Sox13, Tmc6, Raver1, Kndc1, Cops7a, Sec24c, ZNF707, Atp23, Arid1a, Dcaf15, Gnai2, Zmiz2, Hexim1, Cep164, Rpl11, Tepsin, Slc39a3, CYP21A2, Ccnk, Dmpk, Taok2, Nisch, Setd1a, Dnm2, Col18a1,
Smarcc2, Ocel1, Hdgfl2, Rnpepl1, Slc6a15, Tmem94, Sppl3, Tmem184a, Cyb561a3, Crtc2, Lag3, Klf2, Ptcd1, Gak, Nckipsd, Slc16a2, Eef2k, Myh9, Tjap1, Ehmt2, Git1, Iqce, Scrib, Scaf4, Calcoco1,
Ube4b, Znhit1, Ripor1, Rnase12, Scaf1, Zc3h4, Chrna5, Mospd3, Hmg20b, Birc6, Agrn, Psd, Ifngr2, Katnb1, Ddx39b, Tln1, Khsrp, Maz, Chd5, Zfp579, Atf6b, Mgrn1, Prrc2a, Kmt2a, Camsap3,
Fbrsl1, Proc, POM121C, Rnf44, Unc93b1, Hgs, Kmt2c
